Set: CPC002 HCC515 24H-roscovitine-10.0
Species: Homo sapiens
Database: Enrichr library LINCS L1000 Chem Pert
Set type: genes differentially expressed after treatment with a drug or compound
Resource: https://clue.io/

Up-regulated or higher (35):
AKT1, ANGPT2, ATXN2L, BEX4, BRD3OS, CALM1, CAMK2A, CCDC85C, CCNL2, CD40, CD80, CDKN2D, DHTKD1, FAM184A, FBXO24, GPATCH8, GRK6, H2AX, H4C4, HACD3, HSPH1, IGHM, IKBKB, IMPG1, ITGB2,
KRT10, LSM14A, NKAPD1, NOL3, RPAP1, SEC23A, SLC29A1, SLC30A10, ZNF132, ZNF362

Down-regulated or lower (32):
USP7 ASB1 ERAP1 NTRK2 CD7 DENR IPO7 COPS7B BCAT1 AAGAB CGREF1 KRT31 KRT84 DAXX FAT1 COPS8 IFI44L IPO9 NRG1 CD69 PLXND1 F3 ABCC8 DNAJB4 ABCC6
CEACAM5 ARHGAP25 ATG12 FAM53B ATP2B1 ATXN10 C2CD2
